Silenced gene: NR4A3
Species: Homo sapiens
Database: CM4AI KOLF21J CRISPRi Gene Perturbation Atlas, Harmonizome

Up-regulated genes (225):
ABCC4, ALLC, ANKRD53, ANKRD60, ANKS4B, APOBEC1, APOH, APOL3, APOL6, AQP1, ARHGEF18, ARL4D, ARSF, ASB4, ATP5MGL, BARX2, BATF, BCORL1, BEND2, C11orf86, C2CD4B, C7orf57, CAB39L, CBY2, CCDC102B,
CCDC137, CCDC15, CCDC57, CCDC87, CCDC92, CDC20B, CDKN2A, CDX1, CEND1, CHADL, CHI3L1, CHRM1, CIMIP7, CLEC19A, CMTM2, CNTN6, COCH, COLEC10, COMMD4, CRTAM, CRYAA, CT55, CTSS, CYP1A1, CYP2E1,
CYP4Z1, DCT, DERPC, DIO1, DLGAP2, DLL4, DNAAF1, DNASE1L2, DSG1, EAF1, EBLN1, EMP1, EPS15, ESF1, FAIM2, FAM227A, FAM3B, FGD2, FKBP1C, FMOD, FNDC9, FPR1, GEMIN5, GJB3, GJB6,
GLIS1, GLRA3, GPATCH1, GPR62, GRIN3B, GUCY2D, H3-5, H3C13, H3C14, HAUS3, HBZ, HEPN1, HLA-DRB5, HMGB2, HNF1B, HS3ST6, HYKK, IL1R2, IL27, IQCH, ITGAM, KBTBD6, KCNA3, KCNJ9, KIF23,
KLHL41, LAMP5, LGALS3BP, LGI2, LITAFD, LOC124906010, LRRC37A3, LRRC72, LRRC74A, LRRN4, LTF, LUZP1, LY6H, MAB21L3, MAP3K9, MEOX1, MGAM2, MLANA, MOV10L1, MTNR1B, MUC5B, MYOT, NHLRC2, NIBAN3, NIM1K,
NKAIN2, NKPD1, NPIPB8, OPRL1, OR10A2, OR11H4, OR2AT4, OR2J2, OR5A1, OR7D2, OSTN, OTUD6A, P2RY6, PAX4, PCDHA7, PDIA2, PECAM1, PI16, PIH1D2, PLCZ1, PNLIPRP3, PNMA8B, PPM1E, PPP1R2B, PRG4,
PROP1, PSMA6, PSMD11, PTPA, RASAL3, RASL10A, RDH8, RGS8, ROS1, RSBN1L, RTCB, SASS6, SEPTIN12, SERPIND1, SGCG, SLC22A9, SLC26A5, SLC35D3, SLC4A8, SLC7A4, SMIM38, SMIM5, SNX18, SOST, SOSTDC1,
SP5, SPACDR, SPATA1, SPATA25, SPATA31A1, SPDYE11, SPINK4, SPINK9, SPRN, SRPK1, SRPX2, SSTR5, TAF1C, TAT, TBC1D3I, TBXA2R, TCF21, TDRD6, TFAP2A, TFEC, TGM1, THTPA, TLR1, TMEM208, TMEM238L,
TMEM255A, TMEM95, TMOD4, TMPRSS4, TNNI1, TOP3B, TP53BP2, TPH1, TRAPPC3L, TREH, TRPV6, TTC39A, TUBA3E, UGT1A8, VARS1, VSX1, WASF1, WNT2, WNT8B, YIPF7, ZNF138, ZNF467, ZNF503, ZSCAN5C, ZSWIM2
